# CPC007 HA1E 24H-BRD-A47714657-10.0

Organism: Homo sapiens
Source: Enrichr library LINCS L1000 Chem Pert
Set type: genes differentially expressed after treatment with a drug or compound
Resource: https://clue.io/

Up-regulated or higher (11):
- ABCA2 (ATP binding cassette subfamily A member 2)
- ADSL (adenylosuccinate lyase)
- APEH (acylaminoacyl-peptide hydrolase)
- ARFIP2 (ARF interacting protein 2)
- ATP4B (ATPase H+/K+ transporting subunit beta)
- CCP110 (centriolar coiled-coil protein 110)
- CDKL3 (cyclin dependent kinase like 3)
- CTF1 (cardiotrophin 1)
- LOC644450
- NALF2 (NALCN channel auxiliary factor 2)
- PGRMC1 (progesterone receptor membrane component 1)

Down-regulated or lower (61):
- ARHGAP28 (Rho GTPase activating protein 28)
- TBX10 (T-box transcription factor 10)
- LIMCH1 (LIM and calponin homology domains 1)
- ZNF862 (zinc finger protein 862)
- EN1 (engrailed homeobox 1)
- ITGB4 (integrin subunit beta 4)
- BTF3P11 (basic transcription factor 3 pseudogene 11)
- KRT5 (keratin 5)
- ZNF821 (zinc finger protein 821)
- EDEM3 (ER degradation enhancing alpha-mannosidase like protein 3)
- HAVCR1 (hepatitis A virus cellular receptor 1)
- NABP1 (nucleic acid binding protein 1)
- RBCK1 (RANBP2-type and C3HC4-type zinc finger containing 1)
- APMAP (adipocyte plasma membrane associated protein)
- GMDS (GDP-mannose 4,6-dehydratase)
- NFKBIE (NFKB inhibitor epsilon)
- AMPD2 (adenosine monophosphate deaminase 2)
- DDX4 (DEAD-box helicase 4)
- ADAMTS7 (ADAM metallopeptidase with thrombospondin type 1 motif 7)
- OR10J1 (olfactory receptor family 10 subfamily J member 1)
- CEP85 (centrosomal protein 85)
- SYT11 (synaptotagmin 11)
- DTNA (dystrobrevin alpha)
- ATG3 (autophagy related 3)
- APOBEC3G (apolipoprotein B mRNA editing enzyme catalytic subunit 3G)
- ADAP1 (ArfGAP with dual PH domains 1)
- CALU (calumenin)
- RNMT (RNA guanine-7 methyltransferase)
- ARHGAP35 (Rho GTPase activating protein 35)
- TBC1D1 (TBC1 domain family member 1)
- CACNA1I (calcium voltage-gated channel subunit alpha1 I)
- GTF2E2 (general transcription factor IIE subunit 2)
- ASAP3 (ArfGAP with SH3 domain, ankyrin repeat and PH domain 3)
- IDH3A (isocitrate dehydrogenase (NAD(+)) 3 catalytic subunit alpha)
- TDRD3 (tudor domain containing 3)
- DR1 (down-regulator of transcription 1)
- P2RY14 (purinergic receptor P2Y14)
- MEAK7 (MTOR associated protein MEAK7)
- ATP2B1 (ATPase plasma membrane Ca2+ transporting 1)
- GOLGA1 (golgin A1)
- HLA-DRA (major histocompatibility complex, class II, DR alpha)
- HMBS (hydroxymethylbilane synthase)
- TMEM106C (transmembrane protein 106C)
- CD164 (CD164 molecule)
- COPS7B (COP9 signalosome subunit 7B)
- CDC14B (cell division cycle 14B)
- SYT1 (synaptotagmin 1)
- MYO1F (myosin IF)
- APOOL (apolipoprotein O like)
- ABCC8 (ATP binding cassette subfamily C member 8)
- RAB11B (RAB11B, member RAS oncogene family)
- ZNF83 (zinc finger protein 83)
- NPR2 (natriuretic peptide receptor 2)
- IFT122 (intraflagellar transport 122)
- RPAIN (RPA interacting protein)
- IGFBP1 (insulin like growth factor binding protein 1)
- COPS8 (COP9 signalosome subunit 8)
- RENBP (renin binding protein)
- NPM1 (nucleophosmin 1)
- APRT (adenine phosphoribosyltransferase)
- LPGAT1 (lysophosphatidylglycerol acyltransferase 1)
